CPC012 MCF7 24H-11k-629s-10.0
Homo sapiens, Enrichr library LINCS L1000 Chem Pert

Set type: genes differentially expressed after treatment with a drug or compound
Resource: https://clue.io/

Up-regulated or higher (89):
- ACTG1 (actin gamma 1)
- ADAM11 (ADAM metallopeptidase domain 11)
- ADCYAP1 (adenylate cyclase activating polypeptide 1)
- ADH5 (alcohol dehydrogenase 5 (class III), chi polypeptide)
- ADRA2B (adrenoceptor alpha 2B)
- AKIRIN2-AS1
- ALG12 (ALG12 alpha-1,6-mannosyltransferase)
- ANP32A (acidic nuclear phosphoprotein 32 family member A)
- APEH (acylaminoacyl-peptide hydrolase)
- APOE (apolipoprotein E)
- ARHGEF10 (Rho guanine nucleotide exchange factor 10)
- ARID5B (AT-rich interaction domain 5B)
- ASMTL (acetylserotonin O-methyltransferase like)
- ASRGL1 (asparaginase and isoaspartyl peptidase 1)
- ATXN10 (ataxin 10)
- BHLHE40 (basic helix-loop-helix family member e40)
- BIRC3 (baculoviral IAP repeat containing 3)
- BRD3OS (BRD3 opposite strand)
- CACNA1A (calcium voltage-gated channel subunit alpha1 A)
- CACNG5 (calcium voltage-gated channel auxiliary subunit gamma 5)
- CAPRIN1 (cell cycle associated protein 1)
- CCL25 (C-C motif chemokine ligand 25)
- CCR9 (C-C motif chemokine receptor 9)
- CDC14A (cell division cycle 14A)
- CDHR1 (cadherin related family member 1)
- CEP76 (centrosomal protein 76)
- CFH (complement factor H)
- COL8A2 (collagen type VIII alpha 2 chain)
- CRIM1 (cysteine rich transmembrane BMP regulator 1)
- CRY2 (cryptochrome circadian regulator 2)
- CTRB2 (chymotrypsinogen B2)
- CXCR5 (C-X-C motif chemokine receptor 5)
- CYLD (CYLD lysine 63 deubiquitinase)
- CYP2W1 (cytochrome P450 family 2 subfamily W member 1)
- DAPK1 (death associated protein kinase 1)
- DCAF10 (DDB1 and CUL4 associated factor 10)
- DDX18 (DEAD-box helicase 18)
- DDX31 (DEAD-box helicase 31)
- DLGAP4 (DLG associated protein 4)
- DNAH9 (dynein axonemal heavy chain 9)
- DPM2 (dolichyl-phosphate mannosyltransferase subunit 2, regulatory)
- DTL (denticleless E3 ubiquitin protein ligase adapter)
- ENDOU (endonuclease, poly(U) specific)
- ERLIN1 (ER lipid raft associated 1)
- ESR1 (estrogen receptor 1)
- FBXL12 (F-box and leucine rich repeat protein 12)
- FOXC2 (forkhead box C2)
- GAPDH (glyceraldehyde-3-phosphate dehydrogenase)
- GRID2 (glutamate ionotropic receptor delta type subunit 2)
- GYS1 (glycogen synthase 1)
- HSD17B11 (hydroxysteroid 17-beta dehydrogenase 11)
- IDUA (alpha-L-iduronidase)
- IL17RC (interleukin 17 receptor C)
- IL27RA (interleukin 27 receptor subunit alpha)
- INF2 (inverted formin 2)
- ING1 (inhibitor of growth family member 1)
- INHBE (inhibin subunit beta E)
- JPT2 (Jupiter microtubule associated homolog 2)
- KCNK5 (potassium two pore domain channel subfamily K member 5)
- LMO4 (LIM domain only 4)
- MAB21L1 (mab-21 like 1)
- MAIP1 (matrix AAA peptidase interacting protein 1)
- MMP1 (matrix metallopeptidase 1)
- MVB12B (multivesicular body subunit 12B)
- NPFFR1 (neuropeptide FF receptor 1)
- NPM1 (nucleophosmin 1)
- PPP2R5D (protein phosphatase 2 regulatory subunit B'delta)
- PPP6R1 (protein phosphatase 6 regulatory subunit 1)
- PTK2B (protein tyrosine kinase 2 beta)
- SIGLEC8 (sialic acid binding Ig like lectin 8)
- SLC27A3 (solute carrier family 27 member 3)
- SMC1A (structural maintenance of chromosomes 1A)
- SNCA (synuclein alpha)
- SPDL1 (spindle apparatus coiled-coil protein 1)
- SPICE1 (spindle and centriole associated protein 1)
- STK10 (serine/threonine kinase 10)
- SYK (spleen associated tyrosine kinase)
- TACC2 (transforming acidic coiled-coil containing protein 2)
- TAF1D (TATA-box binding protein associated factor, RNA polymerase I subunit D)
- TBC1D1 (TBC1 domain family member 1)
- TIPARP (TCDD inducible poly(ADP-ribose) polymerase)
- TM9SF1 (transmembrane 9 superfamily member 1)
- UBQLN2 (ubiquilin 2)
- URI1 (URI1 prefoldin like chaperone)
- USP14 (ubiquitin specific peptidase 14)
- ZSCAN5A (zinc finger and SCAN domain containing 5A)
- ZSWIM1 (zinc finger SWIM-type containing 1)
- ZWILCH (zwilch kinetochore protein)
- ZWINT (ZW10 interacting kinetochore protein)

Down-regulated or lower (89):
ACTA1, ACTB, ADAM3A, ADGRE3, AFM, ALAD, AMD1, ARHGAP28, ARHGAP33, ARL1, ASB1, ASB8, ATP6V1D, ATP8B4, ATP9A, ATXN7L1, BABAM2, BCL7A, C2CD2, C6orf62, CA12, CAPNS1, CAPRIN1, CASQ2, CCDC81,
CCT3, CD7, CDK2, CDS2, CENPA, CES3, CHD3, CLCN7, CLEC7A, CLIC4, CLTA, CNOT4, COL5A1, COPB2, CR2, CREBL2, CRK, CRYZ, CTNNA1, CTNND1, DCAKD, DDX27, DECR1, DEGS1, DRD1,
DSP, DUSP3, DUSP4, DYNLL1, EED, EGFR, EIF5A, FBN2, FGFR3, FLJ11292, FN1, FOLH1, FXYD3, GDF2, GFI1B, GNB3, GNB5, GPX7, GUCY1A2, HADHA, HBB, IKBKE, JMJD6, KIFBP, NAXD,
PAFAH1B3, PHGDH, PTPRC, RETREG2, SACK1E, SATB1, SESN1, SHC1, SLC35F6, SPP1, STAT5B, TGFBR2, TIMM17B, ZC2HC1C
